Gene set: ZNF367
Species: Homo sapiens
Database: Enrichr library LINCS L1000 CRISPR KO Consensus Sigs
Set type: genes differentially expressed after knockdown, knockout, mutation or overexpression of the named gene
Resource: https://maayanlab.cloud/sigcom-lincs/#/Download

Up-regulated or higher (247):
ABCG2, ABLIM1, ACAT2, ADAMTS5, ADIRF, ADPRM, AKR1B10, AKR7A2, ALG8, ANOS1, AQP3, ATAD2, ATG5, ATP5F1C, ATP6V1A, ATP6V1C1, ATP6V1H, B3GNT2, BCAR3, BCCIP, BEX1, BTG3, C1QBP, CA2, CA4,
CARMIL1, CASP1, CCNB1, CCT5, CD40, CD55, CD59, CEACAM1, CEACAM7, CHMP1B, CHMP5, CHN1, CHP1, CITED2, CLCA4, CLDND1, CLIC4, CLIC5, CLNS1A, CNBP, CNN3, CNOT8, COL8A1, COMMD10, CRABP1,
CRABP2, CREM, CRIP1, CRK, CRYZ, CRYZL1, CTNND1, CXADR, CYB5A, CYP11A1, DAXX, DCK, DCTN4, DHRS11, DIRAS3, DMAC2L, DNAJA3, DNASE1L3, DUOX2, E2F5, EDN1, EDN3, EDNRB, EIF1AY, EMP2,
ENTPD1, EXOC5, EZR, FABP1, FABP7, FDX1, FOXG1, GABARAPL2, GABPA, GEMIN2, GGH, GHITM, GJA1, GLOD4, GLRX3, GLUD2, GNA13, GNAI3, GNAS, GPA33, GRAMD2B, GSTA1, GTF2I, HACD3, HBB,
HBP1, HEY1, HNMT, HSD11B2, HSP90AA1, HSPA13, HSPA4, HSPD1, ID1, ID2, ID4, IL1R2, INHBB, ITGA6, IVNS1ABP, JCHAIN, KDM5D, KLF3, KLF6, KLHL7, KLK5, KLK7, KRT20, KRT7, KRT81,
LASP1, LGALS4, LMAN1, LMBRD1, LPXN, LUM, MAB21L2, MAGEA4, MAL, MAMLD1, MAT2B, MDFIC, ME2, MMP12, MOCS2, MPO, MRPL13, MRPL18, MRPL39, MRPS16, MRPS28, MS4A12, MT1E, MT1F, MT1G,
MT1H, MT1HL1, MUC2, MXI1, NARS2, NCK1, NDUFB6, NPM1, NR3C2, NREP, NTS, NUDT21, PAK1, PAWR, PCBP1, PCK1, PDE4B, PEX2, PEX3, PHF10, PI3, PLAC8, PMAIP1, POLG2, PON3,
POSTN, POT1, PRDX2, PRDX3, PRIM2, PSAT1, PSMA1, PSMC3, PSMD10, PTP4A1, PTX3, PUF60, RAB11FIP1, RAB1A, RAB23, RANBP9, RBMS1, REEP5, RGCC, RHOA, RHOH, RIDA, RNF14, RPRD1A, S100A7,
S1PR1, SATB2, SCAMP1, SCGB1D2, SELENOP, SELENOT, SEMA6A, SERPINB1, SERPINB4, SGPP1, SLC26A3, SLC38A2, SLC4A4, SNAPC3, SPINK4, SPINK5, SRGN, SRSF1, SST, STK17A, STK38L, STN1, TACSTD2, TAF9B, TANK,
TCP1, TFDP1, TFRC, THBD, TM2D1, TM4SF1, TMEM14A, TMEM230, TPD52, TPM4, TRAM1, U2AF1, UQCRC2, USP15, YAF2, YES1, YIPF5, YWHAE, ZDHHC6, ZG16, ZNF43, ZNF586

Down-regulated or lower (246):
C6, SRPX, TRRAP, ZNF160, TATDN2, TRIM68, RUNX1, GLB1L2, SEMA3C, STK26, LGALS1, PTK2B, SLC5A6, TRPM4, BGN, AKR1C2, KANK2, MAST2, ACSL1, ENC1, EML3, DLG5, NOTCH2NLA, CHN2, BRD2,
TRIM14, LCN2, NPY, VWF, IFI6, NFKBIE, GAS1, SYNGR3, THBS1, ABCC4, ELN, SYNE1, IGFBP6, C1R, IPO13, BBX, PIK3R1, HERC5, IDO1, VPS13C, MYRF, HDLBP, SPON2, MAGED1, TIMP4,
DDX42, CUX1, TXLNA, MAPKBP1, PLD3, NKX2-2, CTSK, TCN1, CTSD, COL9A2, CFB, STK39, COBL, COL2A1, ZBTB20, NUP210, REC8, MFHAS1, CYP1B1, GNA11, MBP, GPRC5C, DEPTOR, COL6A2, TSPYL5,
NKX3-1, ABL1, CILP, ISG15, HS3ST2, GPX3, SMC1A, BIK, ROBO1, FBLN1, NEFH, GEM, SERPINE2, ZNF532, STEAP3, DPT, ALDH1A1, PNKP, SIDT2, BMI1, FASN, GNG10, HERC2, MMP9, PTK2,
MCOLN1, GALNT14, EFNB2, AEBP1, APOD, THBS2, PRKCZ, BTK, TBCD, IRS1, NOTCH2, TMC5, LRP1, FAP, TRANK1, NUPR1, GOLGA8H, DCN, CLU, CNP, LARP6, OGN, BAD, PI4KB, TPSB2,
PLIN1, NISCH, ZBTB16, EGR1, PLOD2, JAK1, CEP350, TBC1D16, PLCB1, RRBP1, MSRB2, PRELP, AP1G2, SLC1A1, ADCY1, GAS7, PRRC2B, KIAA0513, ARHGAP6, LIPG, SLC44A4, TPPP3, BCL2L1, COL9A3, SPINK2,
SVIL, RNF144A, ISLR, TOP2B, MYH11, PDGFC, DPYSL2, PDGFRL, THBS4, TIMM9, ANKRD11, NACC2, KLHL21, LAMC1, SORBS3, C3, IQSEC1, KLF10, MAOA, GALNT11, LAMC2, COL4A5, CPVL, RBP4, OAS2,
TWF2, SLA, FAAH, LAMB1, HIP1R, NID2, RPRD2, PIP, FBLN2, LTBP3, SFRP4, DCLK1, PPP1R1A, MVB12B, COCH, PROM1, SEC16A, GLG1, CHRDL1, SIGLEC1, ABCA1, INTS6, MMP7, TPSAB1, HERC6,
TFPI2, ZCCHC24, AP2A2, HMGCS1, VCAN, CST3, MN1, MX1, SERPINF1, ASRGL1, HTRA1, ADCY9, TGFB1I1, COMP, CDCP1, G0S2, SMTN, LGR5, TXNIP, PKD2, BST2, NFAT5, PTGIS, NOTCH1, PRKAR1A,
BIN1, CCL19, SOBP, EMILIN1, SUCO, OAS3, TES, PLCB3, DLK1, ABHD2, DEGS1, OAS1, TIMP1, CLGN, SLC3A1, P4HTM, CYBA, COL16A1, ABCA2, AGR2, COL14A1
